Atovaquone
Homo sapiens, Enrichr library LINCS L1000 Chem Pert Consensus Sigs

Set type: genes differentially expressed after treatment with a drug or compound
Resource: https://maayanlab.cloud/sigcom-lincs/#/Download

Up-regulated or higher (246):
ACO1, ACOT9, ACTG2, ADI1, ADIRF, ADK, ADRB2, AK4, AKR7A2, ALDH1A3, ALDH6A1, ALDOB, AMD1, ANGPT1, ANPEP, ANXA1, AOC1, APOO, AQP1, ARG1, AURKB, BBOF1, BCL2A1, BIK, BIRC5,
BLNK, BMP6, BPGM, C1R, CAMP, CAPNS1, CARMIL1, CBR3, CCDC85B, CD177, CD52, CD59, CD9, CDC20, CDH1, CDH3, CDK14, CFAP20, CFDP1, CHI3L1, CHI3L2, CHIC2, CHP1, CHPT1, CHRDL1,
CIAO3, CIB1, CKB, CLDN10, CLDN8, CNN1, CNN2, COBL, COTL1, CRISP3, CRYM, CSGALNACT1, CSRP2, CXCL1, CXCL2, CXCL3, CXCL5, CXCL8, CYB5A, CYP4F3, DCXR, DHRS3, DLD, DPEP1, ECHS1,
EFNB2, EIF1AY, EIF5A, EYA2, FAM107A, FBLN5, FCGBP, FGF1, FGF2, FMO1, FOS, FOXC1, FOXD1, FOXG1, FTH1, FTO, FXYD5, G0S2, GABRP, GALNT10, GCHFR, GMDS, GPD1L, GPI, GPM6B,
HAT1, HILPDA, HIRA, HSD11B1, HSPA8, ICAM1, ID3, ID4, IDH2, IFRD2, IFT27, IGFBP2, ITGA6, ITGB1BP1, ITGB4, KDM5D, KIF14, KLF2, KRT13, KRT14, KRT15, KRT5, LCN2, LDHB, LEPR,
LGMN, LMO4, LTBP3, LTF, LYN, MAN1C1, MAST4, MBOAT2, MCM5, MDK, MEF2C, MGAM, MIF, MME, MMP9, MOK, MPO, MSMB, MSRA, MT1E, MT1F, MT1G, MT1H, MT1HL1, MT1M,
MT1X, MYO5C, NAB1, NAMPT, NDUFS7, NEBL, NKX3-1, NOTCH1, NUP37, OGN, OLFM4, PCK1, PCOLCE2, PDLIM4, PDZK1IP1, PFKFB3, PFKL, PHYH, PKIG, PLA2G2A, PLBD1, PLGRKT, PLPP3, PLTP, POLR2I,
PRG2, PRKD3, PRMT1, PRR5, PSCA, PSMB3, PTTG1, PTX3, PUF60, RAB13, RANBP1, RARRES1, RBM34, RCN1, RHOB, RIPK4, RPA3, RPS4Y1, RPS5, RRAGD, S100A12, S100A2, SATB2, SCRG1, SDC4,
SEPHS1, SERPINA3, SERPINB4, SERPINB5, SF3A3, SFRP1, SLC22A4, SLC25A37, SLC26A2, SLC4A4, SLPI, SOD2, SORBS2, SORD, SOX10, SPP1, SRPK2, STAT3, STEAP1, SYNM, TCN1, TECR, TFPI, TGFBR3, TMPRSS2,
TMT1A, TRAPPC3, TRIM29, TRIP6, TSPO, TUBB4B, TUBB6, UBE2M, UBE2S, UCHL1, UFD1, VAMP8, VAV3, VNN1, VTI1B, WNT5B, WTAP, ZC3H12A, ZNF264, ZNF586, ZNF91

Down-regulated or lower (240):
ABCA1, ACTA1, ADAR, ADCY1, ADGRF5, ADGRL2, AFF1, AHR, AOPEP, APMAP, ARHGAP29, ARHGDIB, ARHGEF3, ATP8A1, AVL9, BCAM, BEX1, BMP4, C1QA, C1QB, C7, CADM1, CALD1, CALM3, CALR,
CANX, CCND1, CD163, CD1D, CD36, CD4, CD74, CDC25B, CDH11, CELF2, CHGB, CHKA, CHN2, CHRNA3, CHSY1, CLDND1, CLEC2B, CLNS1A, CNPY3, COL3A1, COL4A5, CPB1, CPVL, CRABP2, CST1,
CST4, CTSL, CXCL10, CXCL14, CXCL9, CYTL1, DAPK1, DKK1, DLC1, DMXL2, DNAJC12, EGR2, ELF4, EREG, EXOC5, F2R, FGB, FGF13, FGG, FGL2, FLRT3, FUT1, FYN, FZD6, GAB2,
GAPDH, GASK1B, GATA6, GCH1, GDF15, GNAI1, GNAS, GPNMB, GPR37, GTPBP2, HGF, HLA-DPA1, HLA-DRA, HLA-DRB1, HNMT, HOMER3, HOXB6, HOXC6, HSPB8, IFI27, IFI44, IFI44L, IFI6, IFIT1, IFITM1,
IGF2R, INPP5A, ISG15, ISL1, ISOC1, ITGA4, ITGB1, KCNE4, KCTD12, KDM6A, KLF10, KLHL41, LAMP2, LAMP5, LAPTM4B, LEF1, LGALS3BP, LSM5, LYZ, MAB21L1, MAN2A1, MAP4K5, MARCKS, MEIS1, MFAP2,
MFAP5, MTUS1, MX1, MXRA5, MYL1, MYOT, MYRF, NAIP, NARS2, NCF2, NCKAP1, NCOA2, NECTIN3, NEFM, NFKBIE, NIT1, NPIPA1, NUPR1, NVL, OAS3, OGT, OLFML2A, PAFAH1B1, PAK1, PAN2,
PANK3, PARP6, PCLAF, PDE8A, PEG3, PLA1A, PLCB1, PLIN2, PLPPR4, PLXDC1, PLXNC1, PNISR, PNMA2, PNN, POSTN, PRKCQ, PRNP, PRSS8, PTPN13, PTPN3, PUDP, RAB32, RABGGTB, RAD21, RAP2C,
RAPGEF5, RBM26, RBM6, RBP1, REEP1, RGS4, RGS5, RNASE1, RNF128, RSF1, RTN2, S100A14, SCARB2, SCG2, SEC24D, SELENOP, SERPINA5, SERPINB2, SH3BP4, SHTN1, SLC19A2, SLC25A24, SLC7A5, SLCO3A1, SMARCA1,
SMC1A, SNAP25, SOX11, SQLE, SQSTM1, SRSF11, ST6GALNAC5, STAB1, STK26, STMN2, SUN1, SV2C, SYBU, SYCP2, SYT1, TCTA, TENT5A, THAP12, THBS1, THBS2, TIMP1, TIMP3, TLN1, TLR4, TMEM176B,
TNNT1, TOX3, TPBG, TPP1, TRIM22, TSPYL5, TTN, UBR4, UCP2, VCAN, VEGFA, WT1, XAF1, ZFPM2, ZNF536
